# Genes Changed In iSPNs Of 6 Mon HdhQ50 Vs HdhQ20 PMID32681824

Organism: Homo sapiens
Source: Enrichr library HDSigDB Human 2021
Set type: gene signatures collected for Huntington's disease research
Resource: https://www.hdinhd.org/

Genes (179):
ABHD14B, ABHD8, ABTB2, ACOT11, ACP2, ACSL6, ACYP1, ADCK1, AGO3, AKIRIN1, ALOX15B, ARHGAP11A, ARL16, ARMC7, ASB2, ATG5, ATP10D, B3GLCT, BCAN, BCL2, BHLHE40, BHLHE41, BMPR1B, BNIP3, BUD13,
CARNMT1, CBFB, CCDC184, CCND2, CD9, CDC42, CENPQ, CIART, CIBAR1, CIPC, CIRBP, CLN6, COBL, COPRS, COQ10B, CRPPA, CRY1, DCAKD, DCLK1, DDX23, DDX47, DERA, DLD, DNAJB5, DOCK7,
DPH1, ELMO1, EP300, ETFDH, EYA1, FAM76A, FAT3, FMNL1, FUS, GHITM, GPCPD1, GPN3, GPR146, HCN3, HEATR5A, HIF3A, HLF, HMGA1, HMGN2, HMGN3, HNRNPDL, HNRNPK, HSPA9, ID4, IL11RA,
ITPKC, KIAA0232, KISS1R, KLF9, KPNA6, LEF1, LETM2, LGALS8, LRP4, LSM2, MED25, MEMO1, MIB2, MREG, MT1X, MT2A, MTMR11, MYNN, NAA30, NECTIN1, NEK6, NR1D1, NR1D2, NUDT12, NUDT4,
NUS1, OPA3, P3H4, PAN2, PATZ1, PCDHB5, PDCD4, PEX2, PFKFB3, PHYH, PIM1, PKIA, PLEKHB1, PLK3, PON2, PPP1R12B, PPP1R18, PPP1R2, PPP1R2B, PPP1R2P1, PSMA1, PTPRA, PWWP2A, RAD18, RASL11B,
RBM3, RGS19, RTCB, S100B, S1PR1, SCNN1A, SETD7, SGPL1, SHISA5, SIK2, SIRT1, SLC25A15, SLC27A1, SLC7A2, SNAPIN, SNRNP48, SORBS3, SPC24, SPHK2, SPSB1, SRRM3, SRSF3, SRSF5, SSB, STK36,
SUB1, TBC1D16, TBC1D23, TBCCD1, TCEA2, TIMM29, TM6SF1, TMEM198, TMEM42, TOE1, TOR1AIP1, TRA2A, TRIM56, TRIM9, TRPV6, TSLIG3A, UBASH3B, UBE3A, UBXN7, USP10, USP2, VPS4A, WDFY2, WDTC1, WNK2,
XRCC2, ZCCHC2, ZDHHC18, ZFHX2

Study: PMID:32681824
